Organism: Homo sapiens
Source: Harmonizome dataset CMAP Signatures of Differentially Expressed Genes for Small Molecules
Set type: small molecule perturbation
Association: gene-small molecule associations by differential expression of gene following small molecule perturbation
Measurement: gene expression by microarray

Increased expression (99):
ADAMTS5, AIM2, AP2B1, ATN1, C3, CACNA1I, CCN3, CCNG2, CDK10, CDKN1C, CHAC1, CLTCL1, COBLL1, CSF1R, CXCL2, CYP4F12, DDIT3, DDIT4, DESI2, DOK1, DPP4, DTNB, ECE1, ECM2, EFNA1,
EIF2AK3, ETS1, FAM168A, FGF2, FLJ20712, FLT1, GK, GPR161, GRB10, GTPBP2, HERPUD1, HHAT, HMOX1, HNMT, HOMER3, IFIT3, IL37, INSIG1, JPT2, KCNH2, KCTD14, KLF6, KLHL24, KLHL28, KRIT1,
KRT15, KRT34, LAMP1, LDLR, LPIN1, LYL1, MARS1, MEF2D, NEAT1, NPC1, NUPR1, OBSCN, PATJ, PBXIP1, PCK2, PFKFB4, PLXND1, PPIAL4A, PPP1R15A, PRELID3A, PRKCA, PRTN3, RABEP1, RAD50, RNASE4,
SCD, SEC24D, SH2D3A, SLC15A2, SLC1A4, SLC1A6, SLC7A11, SOX15, SPHK2, SPN, SQLE, SQSTM1, STC2, TAT, TBXT, TMPRSS15, TNFSF4, TPP1, TRIB3, TRIO, WRNIP1, XBP1, ZNF165, ZZEF1

Decreased expression (97):
- ADAP2 (ArfGAP with dual PH domains 2)
- ASH1L (ASH1 like histone lysine methyltransferase)
- ASPHD1 (aspartate beta-hydroxylase domain containing 1)
- BDKRB1 (bradykinin receptor B1)
- BMP4 (bone morphogenetic protein 4)
- CACNG4 (calcium voltage-gated channel auxiliary subunit gamma 4)
- CAMK4 (calcium/calmodulin dependent protein kinase IV)
- CD101 (CD101 molecule)
- CD3D (CD3 delta subunit of T-cell receptor complex)
- CD70 (CD70 molecule)
- CD79B (CD79b molecule)
- CD80 (CD80 molecule)
- CEL (carboxyl ester lipase)
- CHRDL1 (chordin like 1)
- CHRNB2 (cholinergic receptor nicotinic beta 2 subunit)
- CLEC4E (C-type lectin domain family 4 member E)
- CNTFR (ciliary neurotrophic factor receptor)
- CYP1A1 (cytochrome P450 family 1 subfamily A member 1)
- CYP27A1 (cytochrome P450 family 27 subfamily A member 1)
- DNAJA4 (DnaJ heat shock protein family (Hsp40) member A4)
- DNM3 (dynamin 3)
- DSCAM (DS cell adhesion molecule)
- EDN1 (endothelin 1)
- ENTREP1 (endosomal transmembrane epsin interactor 1)
- ERCC4 (ERCC excision repair 4, endonuclease catalytic subunit)
- ERN2 (endoplasmic reticulum to nucleus signaling 2)
- FAM184A (family with sequence similarity 184 member A)
- FBXW4P1 (F-box and WD repeat domain containing 4 pseudogene 1)
- FHOD1 (formin homology 2 domain containing 1)
- GABRB2 (gamma-aminobutyric acid type A receptor subunit beta2)
- GJA8 (gap junction protein alpha 8)
- GLS2 (glutaminase 2)
- GNAT2 (G protein subunit alpha transducin 2)
- H3C11 (H3 clustered histone 11)
- HOXB2 (homeobox B2)
- HOXC8 (homeobox C8)
- HSPA1L (heat shock protein family A (Hsp70) member 1 like)
- KCNQ3 (potassium voltage-gated channel subfamily Q member 3)
- KCNS1 (potassium voltage-gated channel modifier subfamily S member 1)
- KIRREL1 (kirre like nephrin family adhesion molecule 1)
- KRT9 (keratin 9)
- LAX1 (lymphocyte transmembrane adaptor 1)
- LEFTY1 (left-right determination factor 1)
- LIME1 (Lck interacting transmembrane adaptor 1)
- LRP3 (LDL receptor related protein 3)
- MAGEA12 (MAGE family member A12)
- MAPK10 (mitogen-activated protein kinase 10)
- MBTD1 (mbt domain containing 1)
- MEFV (MEFV innate immunity regulator, pyrin)
- MMP2 (matrix metallopeptidase 2)
- MRM1 (mitochondrial rRNA methyltransferase 1)
- MTMR12 (myotubularin related protein 12)
- MTNAP1 (mitochondrial nucleoid associated protein 1)
- NAALAD2 (N-acetylated alpha-linked acidic dipeptidase 2)
- NDNF (neuron derived neurotrophic factor)
- NPFFR1 (neuropeptide FF receptor 1)
- NPPA (natriuretic peptide A)
- NPTX1 (neuronal pentraxin 1)
- OPRPN (opiorphin prepropeptide)
- OR1D2 (olfactory receptor family 1 subfamily D member 2)
- OVGP1 (oviductal glycoprotein 1)
- PARP6 (poly(ADP-ribose) polymerase family member 6)
- PCDH12 (protocadherin 12)
- PCDH17 (protocadherin 17)
- PLPPR1 (phospholipid phosphatase related 1)
- POPDC2 (popeye domain cAMP effector 2)
- PRKACG (protein kinase cAMP-activated catalytic subunit gamma)
- PTPRH (protein tyrosine phosphatase receptor type H)
- RASL11B (RAS like family 11 member B)
- RHPN1-AS1 (RHPN1 antisense RNA 1)
- RNF122 (ring finger protein 122)
- RPRM (reprimo, TP53 dependent G2 arrest mediator homolog)
- S1PR1 (sphingosine-1-phosphate receptor 1)
- SERPINB2 (serpin family B member 2)
- SERPINI2 (serpin family I member 2)
- SGK2 (serum/glucocorticoid regulated kinase 2)
- SLC10A1 (solute carrier family 10 member 1)
- SLC2A9 (solute carrier family 2 member 9)
- SLC66A1 (solute carrier family 66 member 1)
- SLC68A1 (solute carrier family 68 member 1)
- SLITRK5 (SLIT and NTRK like family member 5)
- SMO (smoothened, frizzled class receptor)
- SSTR4 (somatostatin receptor 4)
- STAB2 (stabilin 2)
- SYCE1L (synaptonemal complex central element protein 1 like)
- TAGLN3 (transgelin 3)
- TFCP2L1 (transcription factor CP2 like 1)
- TMEM184C (transmembrane protein 184C)
- TRAC (T cell receptor alpha constant)
- TSNAXIP1 (translin associated factor X interacting protein 1)
- USP9Y (ubiquitin specific peptidase 9 Y-linked)
- VGF (VGF nerve growth factor inducible)
- WFDC2 (WAP four-disulfide core domain 2)
- WT1-AS (WT1 antisense RNA)
- ZNF506 (zinc finger protein 506)
- ZNF749 (zinc finger protein 749)
- ZNF770 (zinc finger protein 770)

Gene set: monensin-3704
